Organism: Homo sapiens
Source: Enrichr library Gene Perturbations from GEO
Set type: genes differentially expressed after knockdown, knockout, mutation or overexpression of the named gene
Resource: http://www.ncbi.nlm.nih.gov/geo/

Up-regulated or higher (272):
ABCA1, ACSL3, ACTA2, ACTB, ACTG1, ACTG2, AKR1C1, AKR1C2, AKR1C3, ALDH1A1, ANKRD36, ANKRD36B, ANXA1, ARHGAP21, ARL6IP1, ASS1, BASP1, BHLHE22, BMI1, BRD3, BRD9, BST2, BTG1, C3orf70, CBX1,
CCN4, CCND2, CCNI, CD24, CDH2, CDKN1B, CEMIP2, CEP170, CES1, CFL1, CHIC2, CHL1, CKB, CKS2, CNR1, COL5A2, CORO1C, COX6A1, CPE, CPNE4, CSN3, CSRP2, DACH1, DCAF6, DCN,
DCX, DDIT4L, DEK, DENND5A, DLL1, DLX1, DLX2, DLX5, DLX6, DLX6-AS1, DMRTA2, DPP10, EDF1, EDNRB, ELAVL4, ENC1, EOMES, EPHA3, ERBIN, ERH, FABP4, FABP5, FAM161B, FAT3, FDCSP,
FGD5-AS1, FGFBP2, FN1, FNBP1L, FOXG1, FTH1P5, FTL, GABRB1, GAPDH, GASK1B, GLDN, GNAQ, GNLY, GPNMB, GPR137B, GPX3, GTF2IP1, H2AZ1, H4C3, HIF1A, HMGB2, HMGN2, HMGN3, HNRNPA3, IARS1,
ICE1, IFI27, IFI44L, IFI6, INTS1, ISG15, JAG1, JPT1, JUND, KHDRBS1, KIF21A, KISS1, KPNA2, KPNB1, LAMP1, LASP1, LGALS3BP, LGR4, LOC100507625, LOC441179, LOC728825, LPL, LRIG1, LUC7L3, MAGEA3,
MAGEA6, MALAT1, MAP1B, MARCHF6, MEIS2, MIAT, MIR9-2HG, MLLT11, MMP7, MOXD1, MRM2, MSTN, MT-ATP6, MT-CO1, MT-CO2, MT-CO3, MT-ND2, MT-ND3, MT-ND4, MT1E, MTCH1, MX1, MYL6, NCOR2, NDUFS5,
NEAT1, NELL2, NES, NEURL1B, NEUROD1, NFIA, NHLH2, NIBAN1, NID1, NKAIN3, NOTCH1, NPIPB5, NPY, NUAK1, NUDT1, NUSAP1, NXT2, OCIAD2, PANTR1, PAX6, PBX1, PCDH18, PCDHB10, PCDHB7, PCDHGA4,
PDGFA, PDGFRA, PFN2, PIPOX, PKIA, PLK2, PLN, PLS3, PNMA1, POLR2B, PRAME, PRC1, PROM1, PRR11, PSMB3, PSMG3, PTGFRN, RABGAP1, RACGAP1, RAP2A, RASGRP1, RBM24, RNASE1, RORB, RPL27,
RPS26, RPS4Y1, S100A4, S100A6, SALL1, SDCBP, SEC16A, SEL1L3, SELENOP, SEMA3C, SET, SETBP1, SETP4, SLC10A4, SLC15A4, SLC1A3, SLC38A11, SLN, SORL1, SOX1, SOX1-OT, SOX11, SOX4, SOX9, SP8,
SPIN1, STK24, STMN2, SUMO2, TAC3, TCF4, TENT4A, TFRC, THSD7A, TIMP2, TM9SF2, TMEFF1, TMEM123, TMEM158, TMEM178A, TMEM47, TMSB10, TMSB15A, TMSB4X, TMT1B, TMTC4, TOP2A, TOX3, TPBG, TRIM9,
TRIP13, TRMT5, TUBA1A, TUBA1B, TUBB, TUBB4B, UBE2QL1, UBE2S, UBQLN2, USP32P2, VIM, WDR82, YWHAQ, ZBED1, ZBTB18, ZBTB20, ZFAND2A, ZFAND5, ZFP36L1, ZNF721, ZNF91, ZWINT

Down-regulated or lower (328):
CAPN2, DAD1, GABARAP, HLA-DRA, CCL2, AEBP1, LDHA, FOS, JTB, GADD45A, RFTN1, SMS, CA2, CSRP1, HACD3, LYPD1, EMP1, POSTN, CPSF3, CACHD1, C3, RPS2, ITGAV, ATRAID, EPAS1,
NTRK2, RPS12, PNMA2, RPL13AP6, CCNG1, MIR4435-2HG, RPL28, SRPX, EEF2, BZW2, ID1, LGALS3, FABP7, ELK3, SLC25A5, MT1H, A2M, RPL36, TSPAN13, EGR2, PTPRZ1, DDX1, MMP9, HADHB, COTL1,
OAT, RPL36A, HLA-DRB3, RPL21, PABPC3, ZEB1, PGRMC1, MATN2, RPS13, ATP1A2, EEF1B2, IFITM2, CYP51A1, SPARCL1, TMEM255A, COL11A1, RPS17, SERPINA3, ADM, GABBR2, DNAJA1, PRDX4, RPS14P3, TMEM230, COPS9,
SEC11C, ENPP2, CXCR4, HSD17B12, CAV1, BTBD3, SEC61G, FBXL16, PODXL, AIF1L, RPLP1, RPL17, LMO2, HMOX1, PTN, ID3, AQP4, THBS2, MYL12B, S100B, UFC1, GLUL, TSC22D1, JUN, TIMP4,
TCEAL9, ATP5F1E, MT2A, GFAP, PTTG1IP, ANXA2, SYNM, ATP5F1A, LDHB, NCAN, XIST, HERPUD1, LIPA, GCSHP5, RPS5, TCEAL4, LAMC1, APMAP, CCN2, SCP2, PKIG, SNHG19, COL3A1, FAM107A, RPL7,
CCT8, ZNF423, RPL35A, ARHGEF6, PARK7, CHRDL1, SPARC, ATP5PO, NAP1L3, RAB13, MT3, RPS29, MORF4L1, SOX2-OT, MOBP, NCOA4, MIF, RPL34, ITM2C, C1orf198, MEST, TRIB2, OST4, CST3, SPOCK1,
RPL11, RPS3, TPM1, SSR4, HSBP1, LUM, HSPE1, WLS, CD81, SELENOW, NEK7, RPL30, BZW1, PRDX6, TOMM5, COX6C, PLLP, HLA-DRB1, RGS2, TMEM100, PRNP, ZC3H15, NDUFB5, OSTC, DBI,
ADD3, RPS7, BTBD1, NTN4, CFAP20, RPL24, ERRFI1, DSTN, PTGDS, SERPINE2, PHLDA1, AKR1B1, SUCLA2, RNF13, DYNLL1, NDRG1, COL4A1, SEC11A, AGT, C4A, RASSF2, FAM133B, CCND1, RPS9, CREG1,
MT1HL1, IGFBP5, RPLP0P6, EIF3E, BAMBI, DNAJB1, RPLP0, RPL12, RPL31, ATP5MK, ODC1, CLDN11, SKP1, NPTX2, ARRDC4, FSTL1, PABPC1, CD9, HSPA8, AK3, RPS14, ZIC1, ANKRD20A9P, SRI, ATP5PF,
RPS25, RNASEK, RPS19, IFITM3, PDIA6, SCG5, SOD1, DDR1, HSPA1A, HTRA1, GATM, SELENOF, BEX3, RPL13A, RPS6, PEG3, MBP, HDHD2, RACK1, SCRG1, RBP1, APOD, RAB31, CHST15, BCHE,
NPM1, IGFBP7, GLDC, PLPP3, RPS4X, ALDH9A1, RPL4, ATP5MC3, RHOU, PPIB, ZMAT3, GET1, TUBB2B, RPL26, HSPA5, LHFPL3, ZFAS1, C1orf54, HIGD1A, WASF3, ITM2B, DPYSL2, SNHG8, RIN2, ANXA2P2,
MORF4, CETN2, SMIM26, TIMP1, RPL13, BAG3, ITM2A, PRXL2A, IMPDH2, KIFAP3, RPL18AP3, TIAM1, GABARAPL2, RPL10A, HSPA1B, ALCAM, NARS1, CLU, EIF4A1, OLIG1, C1QBP, RPL3, SPRY2, HLA-DPA1, NDUFA1,
HSPA2, RPL22L1, MRPS6, NPTN, TOMM7, HSPD1, RPL29, PEX1, PAQR6, BEX1, OLIG2, DNER, AZIN1, PLP1, RPL8, RPL15, RCAN1, MYL12A, MREG, AQP1, S100A10, COL6A3, PLAT, RPS27L, UQCRB,
IGFBP2, NPC2, IFNGR2

Gene set: H3F3A Mutation (G34R -  mutation of key residues in histone H3.3) human GSE34824 sample 1228
Study: GSE34824
